Organism: Homo sapiens
Source: Enrichr library RNAseq Automatic GEO Signatures Human
Set type: genes differentially expressed between conditions of a GEO RNA-seq study

Up-regulated or higher (250):
SLCO4A1 GCNT3 TNFSF9 DEFB1 GRAMD1C RP11-568K15.2 GABRP GNA15 SOX7 AKR1C2 ECM1 CTSB PTPRM PLAT MID1IP1 CALB2 LYZ SERPINA3 KLK6 AC145212.2 BCO1 RHOV CPA4 AIG1 FOXC2
SLC19A3 RP11-47I22.4 ADGRF1 LIPH MSMO1 IGFL2 FAM3C OSMR TMC1 DPP4 NECTIN4 LRRK1 BEAN1 CAPS2 H2BC11 WIPF3 SPATC1L CYP1A1 VGLL1 PGF TSC22D3 RAB3B KLF6 SELENOP GPR87
TRPS1 ATP6V0A4 TIMP3 BPIFB1 TMPRSS3 LRG1 SLC14A1 NQO1 PLA2G4A TNFRSF6B MMEL1 DEPP1 UPK2 PGM2L1 CDKN2B KLK5 ARHGEF3 H2BC9 SLC2A1 SPOCK2 CYP2W1 MAFF ERP27 KLK7 PTPRJ
GGT1 TMEM167B TPPP3 SELPLG TRIM23 TUBAL3 TEKT4P2 TGM2 NOC2LP1 SERPINA5 KLF10 PDE10A TMED7-TICAM2 RRM2B HGD DGKB SEPTIN1 MT1X IL20RA INSC TCN1 ANXA1 LCN2 MAN1A1 UPK3B
ZFP36L1 CD82 SPINK4 HSPB8 SCEL ASPH TPSP2 FAM43B GUCY1B1 UCN SFTA2 H4C8 ITGA1 SERPINA4 ZEB1 VNN1 CYP4F12 BCAS1 CXCR4 CH17-296N19.1 NELL1 ACTBL2 SLC6A8 FAM107B VAV3
CDA GOLT1B MAP3K8 PCDHGB4 CYP2E1 ALDH3A1 BARX2 LYPD3 C2 LOXL4 IFIH1 TFAP2C GGT3P H2AC19 F11R LYSMD3 FAM3C2P MSLN STEAP1 SYNPR DEPTOR PNCK BCL2L15 ZBED2 TFPI
CTSA NLRP2 CALU RP11-240B13.2 CPVL H1-2 H2BC5 AQP3 PIK3IP1 CTSE ERO1A INSIG1 ABHD12B COX6B2 MXRA5 P4HA1 CAB39L NOG PLAU MT-CO2 MMP7 KRT23 HAL H2BC8 H4C5
PKD1L2 RAB31 TNFRSF10C CAPS ALDH3B2 ACBD3 PPBP PCK1 H2BC21 H2BC18 PADI3 GS1-259H13.13 ADAM8 EPHX3 RTEL1-TNFRSF6B CHST4 CHPF RTN4RL1 TMC5 MITF PLEKHS1 SLC6A14 ST8SIA6 CFB NTF3
CDH11 RNASE1 HOPX PTP4A1 CHI3L1 SERPINA1 RP5-994D16.11 ARRDC4 SLC3A1 TMEM70 TRIM16L LIFR UBE2E2 CFAP45 SLC16A4 RIPK2 ABI3BP PROM2 NAMPT NCKAP5 NAMPTP1 HMGCS2 CALB1 DUSP10 DPYD
RP11-407N17.3 DKK3 SULT2B1 PALM3 PTGES COL13A1 EMB RRAD CD44 LBH STING1 LDHD BMS1P9 ATXN3 ZNF677 ALDH1L1 CYTH4 P2RY6 CDC50A H2BC4 SRPX2 SCIN SNCG CP UGT1A1

Down-regulated or lower (250):
C14orf39, MYRIP, CENPVL1, CCDC144BP, NTRK2, KLHL35, RAMP2, HOXD1, CIDEB, SFRP1, CLCN4, RET, CORO1A, CPE, LSAMP, HYI, TDRD9, MAGED4B, LIMCH1, TMEM179, CPS1, CD8B, GSDME, F8, GCK,
SVOPL, ALOX12B, CCN3, FXYD6, NOS3, NKAPL, SYT1, KL, CNTN3, CGREF1, TCF4, STK32B, NID2, SLC22A17, SEMA6A, SCGB3A1, MEIOB, CALHM6, SNCA, PPP1R14C, C3orf70, KLK3, PLPPR1, DUSP5P1, CIART,
NRIP3, KBTBD12, TPM2, BARX1, KLHL13, BRSK2, NMNAT2, SLC17A9, ELOVL4, TMEM178B, KLK1, GAREM2, LYPD5, M1AP, CTSF, MSI1, GRIN2C, TMEM108, EPHX2, QPRT, DACH1, DYDC2, RARRES2, NPBWR1, MEIOC,
OLFM1, PTPN20, TLR2, EBF4, ZNF415, TBC1D9, MAP6, HPCAL4, CBS, CBFA2T3, RAB9B, NEFL, NR5A2, FFAR4, CDH20, PRR18, NEFM, ABCA17P, UCHL1, HPDL, WNK4, NCAM1, SLC16A8, ANKLE1, DDX25,
TCHH, CENPVL3, HOXD3, OPLAH, ARHGEF33, CECR7, GATM, ENHO, ZFP82, ADORA1, DMRT2, PNMA8A, DPYSL3, SLFN13, DNAJA4, GNAL, SLC43A1, TMEM52, CALD1, LMTK1, C5orf46, DUSP15, SDC2, TMEM63C, TDRD5,
SYCE2, AFAP1L2, SLC29A1, FOXE1, CRABP1, SPESP1, ZG16B, MAPK12, NPTX2, WNT10B, EFNB3, ANKRD6, ISL2, CDX2, IFNL4, LINGO1, CKB, FZD2, ST6GALNAC5, MYO3A, BEGAIN, CCK, EPB41L3, FAM149A, CERS4,
BP-21264C1.1, SUSD3, DLL3, ZPBP2, HOXB6, GALNT14, HOXD8, QRFPR, DLK2, PGAM2, PDE8B, TMEM121, SH3GL2, SRPX, HLA-DPB1, PNMA6A, ZFR2, ZNF835, KRT7, SLC43A3, RP11-350D17.3, CPNE7, SMC1B, AC009133.22, PODXL2,
PCDHAC2, B3GNT8, DERL3, FBLN1, RUBCNL, HOXD9, RYR1, NT5DC2, RGPD2, ALOX5, TGFB1I1, HMX2, MYBL2, NES, MT1G, HS6ST2, LPL, AEBP1, COCH, BTNL9, TMSB15A, RUNDC3B, THSD1, MAGED4, CALCA,
MYBPHL, GPC3, LRP12, LTK, IRF8, RSU1P2, ELAPOR2, LEFTY1, ITGBL1, ISX, RASL10B, KIRREL2, GPR27, SHOC1, LOXL3, IRAK3, ZFP28, SYCP2, TCAM1P, TGFBI, STXBP5L, ZNF541, SRPK3, PRRT4, SH3RF3,
TMEM171, INA, C19orf38, ZNF730, SPOCD1, ZNF423, NR0B1, CCDC8, LDOC1, TUB, LLNLR-285B5.1, CACNA1B, MAJIN, FAR2P2, MCAM, ST6GAL2, ROBO3, GALNT16, CDX1, CDH23, HOXB2, RP11-141O19.1, EFCC1, PYDC1, ADD2

Gene set: Comparing Sgmga Guide Mga GSE161543 1
Study: GSE161543
